# FGFR3 KNOCKDOWNSHRNA 24HUMAN GSE41035 SAMPLE 1251

Organism: Homo sapiens
Source: KEA3, kinase perturbations GEO library
Content: genes that change after a single kinase is perturbed (GEO study)

Genes (262):
GSTM5, LOC101928909, RNF208, MAST1, BFSP2, LINC01018, MUC19, C22orf23, LMNB1, LOC200772, PSORS1C2, LGR5, ROBO1, PCP4L1, MMP14, OR8B8, KRT82, LOC100505697, SPINK2, ZNRD2-DT, MRGPRX2, LMTK1, TNFRSF8, SUCNR1, CHST7,
CHMP4B, CD72, CXorf58, TEX19, ZNF418, TTTY11, LOC100510009, LOC100507596, HDX, ST3GAL4, NAP1L5, SCGB1D1, UGT2A2, PZP, DLST, SMKR1, ALLC, WFDC21P, FXYD4, PLCD1, SHISA6, C3orf18, CCDC68, FRAS1, LEFTY2,
LCT, HHIPL2, SLC22A14, OXT, TMEM220, ZNF491, HCK, HHIP-AS1, MUC3A, ZNF582, OLFML3, LOC286083, LOC283737, NHSL2, RAB5C, DCAF12L1, SLC5A5, LOC100507224, OR1D5, EDA2R, RPS4XP6, LOC100287621, TTTY15, AIFM3, ZBTB16,
RBM34, HES7, AOC2, GUCY2D, EDN2, GGTLC1, OR5P2, HERC5, ADGRD1, PSG7, SLC26A8, NPHS2, LOC100128909, H2BC8, LINC01590, LOC100293561, LOC100505820, LIPE, PLAU, LINC03124, NECTIN3, LOC643549, CYP51A1-AS1, LOC101928940, MGC2889,
YBX2, TMEM132D, PCDHGA9, C1RL, HOXB1, KRTAP10-12, LOC100506088, TEX38, F13A1, AMHR2, LOC100507653, CDY2A, TRMT2B, LOC100132661, RYR1, TFAP2E, ART5, CSAG3, CLCA4, LSM14B, ANKRD19P, FSD1, FGF13, CT47A7, ZNF480,
SPRR4, LOC100506231, MED18, LOC728613, SPATA4, LOC100288617, OR51A1P, KLHL11, FAM178B, A1CF, SAXO1, REG1CP, MYCNUT, ACTN3, PAMR1, TMEM139, SLC22A17, HBQ1, ACP4, CDH16, LOC284939, LINC00317, TRAV12-2, SLN, LOC101929897,
LOC100129617, SPATA41, MDK, CHST4, PTX3, UNC5CL, NEUROD6, LOC100505786, SFTA1P, PRAMEF12, HAND1, LOC101927769, CRYAB, MACROD2-AS1, SCAMPER, PLAGL1, LINC01114, KCNK4, DPH3P1, DPP10-AS1, DNAJB8, S100A4, UCP2, SLC7A3, C8orf48,
DSG4, LGALS7B, LOC101928222, BOLL, DKFZp451B082, GP9, OR14J1, C4BPA, SLC16A9, IGSF21, CEBPZOS, LINC01289, MMP12, SEMA5B, PGBDF, SLC6A12, CCNP, BDH2, MLNR, OR2H4P, LRRC32, PYCARD, GRPR, ZNF295-AS1, SLC38A11,
NUTM2D, TCERG1L, SERPINH1, DIRAS3, FIRRE, SSU72L3, TRPC2, DNALI1, PIK3C2G, IL12A-AS1, LOC102723927, CXCR1, PDYN, LAG3, RNASE6, SLC35G2, SPMIP8, NTSR2, LOC401324, F9, LINC00605, HCAR1, P2RX7, MT-ATP6, MAGEB2,
ANKRD6, LOC284788, PPBPP2, PPP1R14A, SLC7A10, MEP1A, LINC00470, HAPLN3, TBC1D27P, SERTM1, IGLV2-11, LOC100129455, FGF14-IT1, EEF2, CLDN20, ARPIN, GZMA, FRMPD2B, TAC3, LOC100506051, PLSCR4, NPY4R, POM121L2, HMHB1, OXGR1,
POFUT4, LINC01214, CACNG1, CST7, SLC34A3, COLEC12, CD1C, BAGE4, FAM138C, HIPK4, LOC100129089, LOC100507277
